Organism: Homo sapiens
Source: ChEA3 benchmark signatures
Content: genes that go up after a single transcription factor is knocked out, knocked down or overexpressed (GEO study)

Genes (317):
ABCC4, ABCD3, ABCG2, ACADM, ACER2, ACKR3, ACOXL, ACSL1, ADAM2, ADCY5, ADD3, ADGRL2, AFF3, AKAP5, ALDH1A3, ANG, ANOS1, APH1B, AREG, ARHGAP11A, ARL4A, ARRB1, ATP6V0A4, AXIN2, BAALC,
BMPR1B, BPIFB1, C1QTNF9B, CA8, CAB39L, CACNB4, CALB1, CALCRL, CCDC167, CCDC88C, CCDC91, CCNJL, CCNO, CCNYL1, CD36, CDC14B, CDH12, CDKN3, CEACAM5, CEACAM6, CENPE, CENPH, CENPQ, CENPU, CENPW,
CEP112, CGA, CGAS, CHPT1, CHRNA5, CLSPN, CLSTN2, COL12A1, COX7B, CSTA, CTSV, CXCL14, CXCR4, CYP1A1, CYP1B1, CYP4F11, CYSRT1, DAB2, DACH1, DDAH1, DHRS3, DHRS7, DLEU2, DNAL1, DOCK10,
DOCK8, DUSP10, DUSP4, EDARADD, EHD4, ELAPOR2, ELOVL2, ELOVL3, EML5, EPHX4, ERC2, ERI1, ESCO2, FABP6, FAHD2A, FAM174B, FAM221A, FANCI, FAR2, FAR2P1, FARP1, FBXO32, FLRT3, FRK, FRRS1,
GCLM, GCNT1, GDF15, GGH, GK, GLDN, GPATCH2, GPN3, GPR160, GRB14, H2AC14, H2BC7, HEY2, HIGD1A, HMGB1, HMMR, HOXA5, HPCA, HS6ST3, HSD17B11, HTR3D, HYLS1, IDH1, IFI30, IGSF1,
INSIG1, KCNK2, KGD4, KIF14, KIF18A, KIR2DL1, KITLG, LACTB, LAMA3, LGALS3BP, LINC00052, LINC00470, LINC01128, LINC01341, LMCD1, LMO3, LUM, LUZP2, LXN, LYN, MAD2L1, MAPRE2, MBOAT1, MED30, MEGF9,
MFSD1, MGST2, MICA, MICAL2, MICB, MIR181B1, MMP16, MORN2, MPHOSPH6, MTFR2, MTMR6, MTSS1, MUC20, MYLIP, NAALADL2, NAT1, NCEH1, NECAB1, NEDD4L, NEDD9, NFKBIZ, NMI, NPL, NPY1R, NR4A3,
NRK, NT5C2, NTN4, NUDT4, NUF2, OAT, OGFRL1, OTULINL, P2RY6, PBK, PCDH9, PCDHB5, PCDHB8, PCOTH, PCTP, PDE3B, PHLDA1, PIK3C2G, PKIB, PLA2G4F, PLAAT2, PLAAT3, PLBD1, PLCH1, PLEKHS1,
PLK4, PLPPR5, PMP22, PODXL, POF1B, POTEB2, POTEC, POTEF, POTEG, POTEH, PPARG, PPFIA2, PPP1R3C, PRPS1, PSG1, PSG5, PSG7, PSG9, PTGES, PTHLH, PTPN18, PYGL, PZP, QSOX1, RBMY2EP,
RBP7, REL, RERG, RGS16, RGS22, RIMKLA, RNU5E-1, RP2, RPRM, RPS27L, RRAGD, RUNX1T1, SACK1B, SAMD12, SAT1, SC5D, SDK2, SEC24D, SELL, SEMA3A, SEPTIN3, SFXN5, SGK3, SGO2, SIGLEC15,
SLC12A2, SLC14A1, SLC16A13, SLC25A4, SLC27A2, SLC39A8, SLCO4C1, SLPI, SMIM5, SMPDL3A, SNORA14A, SNORA62, SNORD116-20, SNORD25, SNORD45A, SNX25, SOAT1, SORL1, SOX2, SPINK4, ST3GAL1, ST8SIA6, STAM2, STARD3NL, STC1,
STRA6, SUPT20HL2, SYBU, SYNPO2, SYT1, SYT10, TENT5C, TFF1, TFF3, TFPI, TGFB3, TIFA, TMEM87A, TMPRSS11E, TNFSF10, TSKU, TSPAN2, TSPAN5, UBA5, UGT2B15, UGT2B7, UPK3A, WDR76, WLS, ZDBF2,
ZNF100, ZNF253, ZNF257, ZNF43, ZNF486, ZNF506, ZNF675, ZNF680, ZNF681, ZNF714, ZNF726, ZNF737, ZNF799, ZNF804A, ZNF804B, ZNF90, ZNF92

Experiment: DNMT1 INHIBITION HUMAN GSE45804 CREEDSID GENE 2762 UP
